Organism: Homo sapiens
Source: Harmonizome dataset CMAP Signatures of Differentially Expressed Genes for Small Molecules
Set type: small molecule perturbation
Association: gene-small molecule associations by differential expression of gene following small molecule perturbation
Measurement: gene expression by microarray

Increased expression (100):
- ASB1 (ankyrin repeat and SOCS box containing 1)
- ABCA2 (ATP binding cassette subfamily A member 2)
- CRYBG2 (crystallin beta-gamma domain containing 2)
- SPTLC2 (serine palmitoyltransferase long chain base subunit 2)
- FZD1 (frizzled class receptor 1)
- GTPBP1 (GTP binding protein 1)
- CIDEC (cell death inducing DFFA like effector c)
- CBL (Cbl proto-oncogene)
- CNOT9 (CCR4-NOT transcription complex subunit 9)
- TMEM242 (transmembrane protein 242)
- OPTN (optineurin)
- ABHD18 (abhydrolase domain containing 18)
- PIK3CB (phosphatidylinositol-4,5-bisphosphate 3-kinase catalytic subunit beta)
- TWF1 (twinfilin actin binding protein 1)
- PLAG1 (PLAG1 zinc finger)
- ARHGAP45 (Rho GTPase activating protein 45)
- SREBF2 (sterol regulatory element binding transcription factor 2)
- FGF13 (fibroblast growth factor 13)
- ZC2HC1C (zinc finger C2HC-type containing 1C)
- PPIL2 (peptidylprolyl isomerase like 2)
- KIAA0319L (KIAA0319 like)
- H2AC25 (H2A clustered histone 25)
- EDIL3 (EGF like and discoidin domains 3)
- TBCD (tubulin folding cofactor D)
- SERPINI1 (serpin family I member 1)
- ETV1 (ETS variant transcription factor 1)
- EPHB2 (EPH receptor B2)
- LOC157562
- DCTN1 (dynactin subunit 1)
- LPIN1 (lipin 1)
- H2BC8 (H2B clustered histone 8)
- PVT1 (Pvt1 oncogene)
- MARK4 (microtubule affinity regulating kinase 4)
- UBN1 (ubinuclein 1)
- H3C10 (H3 clustered histone 10)
- UBE3B (ubiquitin protein ligase E3B)
- CELSR2 (cadherin EGF LAG seven-pass G-type receptor 2)
- PRPH (peripherin)
- TDRKH (tudor and KH domain containing)
- RAB6A (RAB6A, member RAS oncogene family)
- CRISPLD2 (cysteine rich secretory protein LCCL domain containing 2)
- CDC42 (cell division cycle 42)
- A1CF (APOBEC1 complementation factor)
- FBXL7 (F-box and leucine rich repeat protein 7)
- NFKBIL1 (NFKB inhibitor like 1)
- CCDC7 (coiled-coil domain containing 7)
- ADCY6 (adenylate cyclase 6)
- ZKSCAN5 (zinc finger with KRAB and SCAN domains 5)
- KCNAB2 (potassium voltage-gated channel subfamily A regulatory beta subunit 2)
- SLC16A5 (solute carrier family 16 member 5)
- SAMD4A (sterile alpha motif domain containing 4A)
- PGAP1 (post-GPI attachment to proteins inositol deacylase 1)
- PRUNE2 (prune homolog 2 with BCH domain)
- VAMP1 (vesicle associated membrane protein 1)
- TMT1A (thiol methyltransferase 1A)
- FGFR2 (fibroblast growth factor receptor 2)
- STARD3 (StAR related lipid transfer domain containing 3)
- TRIM14 (tripartite motif containing 14)
- SOS2 (SOS Ras/Rho guanine nucleotide exchange factor 2)
- ITPR1 (inositol 1,4,5-trisphosphate receptor type 1)
- TXNRD3 (thioredoxin reductase 3)
- LDLR (low density lipoprotein receptor)
- PLCD1 (phospholipase C delta 1)
- HOXC4 (homeobox C4)
- MAPK8IP3 (mitogen-activated protein kinase 8 interacting protein 3)
- PLEKHO2 (pleckstrin homology domain containing O2)
- ZDHHC14 (zDHHC palmitoyltransferase 14)
- CACNB3 (calcium voltage-gated channel auxiliary subunit beta 3)
- TEX261 (testis expressed 261)
- CLDN11 (claudin 11)
- ARHGEF10L (Rho guanine nucleotide exchange factor 10 like)
- SND1-IT1 (SND1 intronic transcript 1)
- INSIG1 (insulin induced gene 1)
- SLC12A4 (solute carrier family 12 member 4)
- TESK2 (testis associated actin remodelling kinase 2)
- MRPL57 (mitochondrial ribosomal protein L57)
- CACNG4 (calcium voltage-gated channel auxiliary subunit gamma 4)
- PTP4A3 (protein tyrosine phosphatase 4A3)
- DHRS2 (dehydrogenase/reductase 2)
- ZER1 (zyg-11 related cell cycle regulator)
- ZNF277 (zinc finger protein 277)
- LGMN (legumain)
- ZNF75D (zinc finger protein 75D)
- RNPEPL1 (arginyl aminopeptidase like 1)
- KMT5A (lysine methyltransferase 5A)
- PTPRE (protein tyrosine phosphatase receptor type E)
- HRK (harakiri, BCL2 interacting protein)
- TAOK1 (TAO kinase 1)
- RRBP1 (ribosome binding protein 1)
- ZBTB40 (zinc finger and BTB domain containing 40)
- GLYR1 (glyoxylate reductase 1 homolog)
- FMO5 (flavin containing dimethylaniline monoxygenase 5)
- HMGCR (3-hydroxy-3-methylglutaryl-CoA reductase)
- SPTAN1 (spectrin alpha, non-erythrocytic 1)
- SMG7 (SMG7 nonsense mediated mRNA decay factor)
- RBMS3 (RNA binding motif single stranded interacting protein 3)
- CALML4 (calmodulin like 4)
- RPAIN (RPA interacting protein)
- ATP6V0A2 (ATPase H+ transporting V0 subunit a2)
- PIM1 (Pim-1 proto-oncogene, serine/threonine kinase)

Decreased expression (99):
INHBA, MINDY3, DLL3, CCDC106, F3, SH2D4A, PARD6A, IFIT2, TEDC2, BIK, CXCL1, BIRC3, SCMH1, IL6, DUSP8, SETBP1, ECM1, LMNB1, NMNAT2, PCYT2, CXCL2, NPR3, PTGFR, SMA4, KIF16B,
NUS1P3, APLP1, POTEKP, PMEPA1, TMEM183A, PELP1, ETV4, TOP6BL, IL24, ZNF350, CXCL6, MPI, CLN6, MCRS1, ZNF204P, SMAD7, CDH7, SCEL, LPAR6, SCAI, KLHL3, TNS2, BAK1, DNAJC22, CBX7,
ERN2, ADAMTS3, SIRT6, INAVA, SERPINB2, PGGT1B, WDR4, ELP6, SLC37A1, KLF7, KCNN4, DEF6, SLC3A1, GRWD1, RELB, PLA2G15, KATNBL1, IGFBP2, TIMM50, ALPK1, KCTD15, SLC25A40, MFGE8, BAHD1, MYO1D,
SLC2A8, LRIG2, MED22, RAC3, DENND2B, CXCL3, ODF2, RECQL4, NALF1, HAS2, LRFN4, CLCF1, TLN1, SLC29A2, ZMYM3, CXCL8, ZNF629, CAPN15, TNFRSF14, HOMER2, ZNF354A, CDON, LRP5, ORAI3

Gene set: dilazep-7364
